Set: ascorbic acid-1610
Species: Homo sapiens
Database: Harmonizome dataset CMAP Signatures of Differentially Expressed Genes for Small Molecules
Set type: small molecule perturbation
Association: gene-small molecule associations by differential expression of gene following small molecule perturbation
Measurement: gene expression by microarray

Increased expression (99):
ABI2, ADAM10, ALAD, ASB8, ATF7IP2, ATG4A, BCAN, BMAL1, CALU, CANT1, CDK19, CFLAR, CIZ1, CLCN3, CREB3, CSF1, CYLD, CYP27B1, ELF4, FAF2, FASTK, FH, GIMAP5, GMEB1, GOLM1,
GTF2I, H2BC6, HDAC7, HLA-DMB, HSPA5, HUS1, IRF2BP1, KIF23, KLF10, KRI1, MANF, MAP4, MED28, MOCOS, MORC2, MTFR1, MTRF1L, MYL10, NBR1, NDE1, NDST1, NEDD4, NFKB2, NPEPPS, NPPA,
NUDT4, NXPH3, OGA, PDLIM5, PICALM, PIGN, PIN4, PIP4K2B, PLD1, PLS1, POLG, POTEKP, PPP1R10, PRPF39, PRRC2C, PRUNE1, QKI, QTRT1, RABL3, RALB, RARS1, RASSF4, RNF141, RNGTT, SEC31B,
SENP3, SLC37A4, SPG7, SRD5A1, ST7, STAT1, STRN3, SUGP1, SULT1A2, TAF12, TCF3, TEX30, TK2, TMED2, TMEM259, TRAIP, TRMT61A, TTBK2, UBE2D1, UGGT1, WDR44, YIPF2, ZC3H13, ZMYM6

Decreased expression (99):
AACS ACOT8 ANAPC2 ANKRD27 ARAP3 ARHGAP15 ATAD2B ATAD3A ATP8B1 BCOR BCORL1 BIN2 CARM1 CD38 CD82 CDK5 CDT1 CHRNA6 CLDN15 CPOX CRYL1 DCP2 DNAJA4 DNAJB14 DPF3
ECI1 EDC4 ERAL1 ERF FAAP24 FABP5 FAM174C FTO GBF1 GEMIN6 GPR27 H1-10 HAGH HARS1 HINFP INPP5E KBTBD11 KCTD5 KIFC1 LIAS LMAN2L LRP5L LRRC42 MAVS MBIP
MED24 MFSD11 MGLL MID1IP1 MLPH MPP3 MT1HL1 NAGPA NEU1 NOCT NUBP1 OGDH PCNX4 PHF21A PI4KA PIN1 PRRC1 PSKH1 RAB1B RAB4B RABGGTA RFWD3 RGL1 RPAP1 RPP38
SDHAF3 SETD1B SLC25A15 SLC39A4 SLC39A7 SREBF1 TAF15 TCTA THAP7 THBS4 THG1L TJP2 TOE1 TRAPPC12 TRNAU1AP TTI1 TYW2 UBE2NL VASP WFDC2 XKR8 ZNF189 ZNF629 ZNF91
